Organism: Homo sapiens
Source: Harmonizome dataset LINCS L1000 CMAP Signatures of Differentially Expressed Genes for Small Molecules
Set type: small molecule perturbation
Association: gene-small molecule associations by differential expression of gene following small molecule perturbation
Measurement: gene expression by L1000 assay

Increased expression (39):
1060P11.3, AAMDC, ADAMDEC1, ADGRF5, AHR, AKR1C3, BEX3, CADM1, CALM3, CDH1, CDH11, COL4A5, CYP4B1, FRY, GCLC, GIMAP4, GSTT1, HLA-DQA1, HLA-DQB1, KCNJ2, KCTD12, KDR, LDB2, LGALS2, LOC100505650,
MNDA, OPN3, PHACTR2, PMM2, PRTN3, PRUNE2, PTGER4, RCAN2, RGS5, SELENOP, TFEC, TRD, TRDV3, WT1

Decreased expression (48):
IFI6, SCD, LDLR, DIRAS3, CRK, APOD, F3, MAP4K4, MOK, MT1X, HOMER1, PHLDA1, ZC3H15, ATP6V0E1, S100A2, NRIP3, KRT23, CXCL8, CDH2, CARMIL1, S100B, SFRP1, SRPX, DUSP5, DBI,
SLC7A1, SET, DEFB1, OXTR, LY6D, SERPINE2, SLC39A14, SERPINB4, RCAN1, MT1G, MT1E, HMGCS1, AK4, MT1H, AMFR, UAP1, GOLGA8A, CCL2, PLP1, EIF2S3, RRAGD, UGT2B28, EIF5A

Gene list: BRD-K72541103_JAK3 Inhibitor I_HA1E_24.0_h_10.0_um
